# CPC004 A375 6H-nocodazole-10.0

Organism: Homo sapiens
Source: Enrichr library LINCS L1000 Chem Pert
Set type: genes differentially expressed after treatment with a drug or compound
Resource: https://clue.io/

Up-regulated or higher (45):
ADRA1A, AHNAK, APBA1, APEH, ARHGEF3, ARHGEF6, ASCL1, ATP6V0E1, ATXN2L, AURKA, B3GALT2, BATF, BNC2, C2orf68, CCL18, CENPS, CEP164, CHRNA3, CHST3, CLDN7, COPZ2, CORIN, CORO1A, CTRB2, CYFIP2,
CYP4A11, DNAJB4, DSG2, DUSP26, GATA3, GFPT1, GRIN2A, HOMER2, IGFBP1, IL16, ITGB3BP, KANSL1L, KIF5C, LOX, MBNL1, NTRK2, REX1BD, RFC5, SERPINA6, TCERG1

Down-regulated or lower (68):
IL12A GABRR2 CPNE6 CASKIN2 CALU IFNA14 ALG8 KRT5 HFE APOOL CHKB CARMIL1 CAPRIN1 ACO2 COX7B TG ABI2 AAGAB MELK NR2E3 ZNF821 YRDC EIF4EBP1 G6PC2 JAG1
ZNF83 KAZALD1 ADH5 KDM6A ANO1 CYP2E1 GYG2 ZNF862 BDH2 IFI44L PTK2B HGF ITGA7 WSB2 LAMA4 HNF4A ZNF91 TDRD3 PHC1 ADCY9 WWOX DICER1 CENPN DKFZP434A062 ALMS1
PTPN22 RNMT DSP AKAP13 IL6ST KRIT1 TMEM97 BCAR3 OR10J1 ITGA8 IL17RC BLK JMJD7 ITPKA SYPL1 HSPH1 BBIP1 CELA2B
